Organism: Homo sapiens
Source: Harmonizome dataset LINCS L1000 CMAP CRISPR Knockout Consensus Signatures
Set type: gene perturbation
Association: gene-gene associations by differential expression of gene A following perturbation of gene B
Measurement: gene expression by L1000 assay

Increased expression (250):
DNAJA3, RB1, DPYSL3, PCNA, MGP, FABP4, MYH11, RPS4Y1, ZNF589, TAGLN, RGS5, CASP10, ZBTB20, RHOBTB3, NOTCH2NLA, LCP1, SFRP1, DHRS2, NOTCH2, DMD, CENPE, PTCH1, BTBD3, GUSBP3, EIF1AY,
AQP1, IGFBP4, NLGN4X, TFPI, MYBPC1, GTF2H2B, IRS2, EEF1A2, ZNF160, RBM26, DKK3, LMNB1, LIPG, PRR11, ZEB1, PDE10A, JCHAIN, LHFPL6, FN1, MSL1, KDM5D, TMX4, PCMTD2, SEMA3C, DIP2A,
ADGRG6, NRN1, BST2, SPINK1, ZNF721, HOPX, TRIM14, CEP170, HAUS2, ABCA8, KRT18, HSD17B2, SLC20A1, C7, ATP8B1, NPY1R, LUM, ATP1A2, PMP22, ITPRID2, SYNM, TPD52, APOD, ITM2A, MN1,
ADO, NPIPB3, NID2, LAMA4, ADH1B, STK10, SPARC, AMIGO2, MTA1, ASPM, PLXNC1, HNRNPA2B1, PDLIM3, KANK1, NFIB, ZMIZ1, DDX17, PLCB4, DCHS1, ADI1, TTN, CD93, TSPAN8, L1CAM, DUOX2,
ADGRF5, GINS1, NES, SYNPO, PRKDC, PCDH9, GABRE, IL13RA2, ZW10, MBOAT7, BLTP2, DHFR, GUSB, CA3, FABP7, GTSE1, FHL1, LRP8, IGF2BP3, SORBS1, ZNF512B, GBA1LP, PDE8B, DDX21, KIF14,
DPP8, AHNAK, MYL2, TPM2, RPS6KA5, FBP1, PBX3, MYOM2, HHEX, ALB, MTUS1, CYTL1, SLC35E2B, PTGIS, MPRIP, SLC25A13, UGT2B15, E2F2, GNAS, OXTR, ENO3, IGFBP5, SNX1, ADARB1, ZNF611,
SCAF4, PPIP5K2, TMED5, PRKCA, AREG, NR2F1, AEBP1, FSTL1, PXDN, SKIC3, CALD1, CKM, EXOSC10, FBXW12, SOX11, STAB1, KIF18B, GOLGA8A, ZNF106, MELK, HNRNPH1, CCNB1, UGT2B28, SPRR3, RRBP1,
MMP2, MAGEA3, LARS1, FABP1, SEC14L1, ZMYND8, NEAT1, UBR7, SACS, CAPN15, GIMAP6, CDH17, LAMB1, HMMR, PBX1, FLNA, CYP2C9, EHHADH, COL5A2, DEPDC1B, CSAD, ACTG2, TCAF1, DDX42, APLNR,
PLIN1, SLC75A1, STON1, YTHDC2, COL15A1, ZNF83, RAD23B, OGT, CRIP2, ATP2A2, CITED1, SCD5, SCGB2A2, PCDH17, CALCB, ZNF573, IKBKE, UGT2B17, CEACAM5, PDIA3, MAVS, PARP4, CAD, VPS13A, CCND2,
EML3, SLN, UGT2B4, CELF1, CEACAM7, TYMS, MPHOSPH9, POLR3G, SLC26A2, CHPT1, PTPRZ1, PFAS, CHIT1, POLR1B, CRP, VCL, S100B, KLHL41, TM4SF4, C9, GSPT2, PTP4A3, F2R, MALL, CHRM3

Decreased expression (250):
EMX2, SERPINI1, TNFAIP3, CLDN10, LTF, CYP4B1, TLCD3A, BBOX1, WFDC2, TPPP3, GPNMB, CCL20, S100A9, NFKBIE, PAK1, CTSH, HLA-DQA1, RGCC, PDZK1IP1, CSTA, CEMIP, S100A8, ASRGL1, DIPK1A, FOLR1,
STEAP1, TMEM14B, NPC2, CHP1, MLF1, TSPAN1, C3orf52, CXCL1, S100P, EPCAM, AHNAK2, SELENBP1, CCNB1IP1, DAD1, EPHX1, DNAAF1, KCNJ15, ENPP2, TACSTD2, LGALS2, LCN2, AQP3, TUBB2A, DAZAP2, PITPNC1,
SLC44A4, TSC22D3, CDKN1A, TUBA4A, BBOF1, HSPA2, PDP1, RASGRP1, NME5, LTB, EVI2A, BLNK, PPP1R15A, XIC, RCAN1, PRUNE2, CXCL8, VEGFA, TUFT1, CSRP2, SERPINH1, IL1B, FXYD2, CST7, SERPINB9,
CCL4, KDELR3, AAMDC, SNAP25, RGS10, NUPR1, BIK, CRIP1, CRYM, NEU1, FTH1, LSR, CHI3L1, PENK, FAM107A, ACVR2A, CETN2, BTG1, PLAAT4, CFAP20, GOLT1B, PIGC, UQCRH, POLR1D, FUCA1,
DRC9, PLBD1, COX7A2L, GPR137B, ISG20, RNASET2, NEDD8, S100A14, HNMT, CRABP2, CDS1, COG2, SERPINB2, BIRC3, TMEM45A, H2AC25, ATP6V1D, UFD1, SAT1, SNHG32, CSTB, UVRAG, UBE2L6, C1orf54, SQOR,
CPM, TUBA4B, YPEL5, PTGES, DLK1, MCOLN1, CHMP4A, PECR, ORC4, MGST3, GUK1, NRGN, SLC39A4, MSMB, OXA1L, S100A12, CCNA1, YWHAH, RBKS, PIR, UQCR10, DNAJB9, RELB, DNM3, CA12,
H2AC8, NINJ2, CREB3L1, FXYD3, KIF2C, ATP6V1E1, KLK6, BANK1, CFB, MEF2C, CCN2, IFT27, BASP1, MRPS18A, PLPP3, BAMBI, IDH2, SIX2, TPPP, ELF3, ENO2, MAPK1, BDKRB1, TIMM22, MRS2,
CGGBP1, NFYA, GPRC5A, SF3B5, DAXX, ADRA2C, TCN1, MRPS16, DEFB1, SQLE, SORBS2, NKG7, NDRG1, RND1, APOL1, RNF167, VRK3, CD59, TOX3, LIMK2, RYBP, OSR2, ZDHHC11, NGDN, PER2,
CD83, EYA2, ZNF395, PCSK1N, GLIPR1, UPP1, NREP, H2BC5, UCHL1, TRIM13, IRF9, DOK5, CAPN9, EGR3, FOSL2, TRAPPC2L, CYP27B1, SPINT1, S100A2, ZBBX, HMOX1, NQO1, OGDHL, ATP6V0D1, RPS5,
COPS8, TEX10, SHTN1, TCEAL9, HSPA1A, GLUL, PIERCE1, HCP5, THAP12, CAPG, MED21, ATP2C2, HIVEP2, WASHC4, RGS2, GDPD5, HAT1, ZIC1, COL21A1, NAV3, NIPSNAP1, ATP6V1F, HCK, HDAC9, C21orf91

Gene set: SCN7A
sodium voltage-gated channel alpha subunit 7 (NCBI Entrez Gene Database, 6332)
Link: https://ncbi.nlm.nih.gov/gene/6332
